Organism: Homo sapiens
Source: Enrichr library MCF7 Perturbations from GEO
Set type: genes differentially expressed in MCF7 cells after a perturbation
Resource: http://www.ncbi.nlm.nih.gov/geo/

Up-regulated or higher (251):
ABCC5, ABCG1, ACAD11, ACSL3, AHRR, ANKRA2, ANKRD30A, APOD, ARHGAP18, ARHGEF37, ASB9, ATOSA, ATP2B1-AS1, ATP6V0A4, ATP9A, AUH, BCAR3, BCLAF3, BEX4, BIK, BLNK, BMF, BRINP3, BST2, BTG2,
CAB39L, CAMK1D, CAMK2N1, CCDC125, CCDC83, CCNDBP1, CCNG2, CD55, CDK6, CDKN2B, CENATAC, CFAP206, CHST15, CLEC2D, CMPK2, COL28A1, CORO2A, COX19, CPAMD8, CPNE4, CREB3L4, CREBRF, CRISP3, CSTA, CTSK,
CYFIP2, CYP2J2, DCAF4, DDIT4, DDX60, DEGS1, DRD1, DUSP2, DYNLRB2, EFNA1, EFNB2, ELF5, ENC1, EPB41L4A-AS1, EPB41L5, ERBB4, ERC2, ERMAP, FAM107B, FAM110C, FAM221A, FBP1, FGF13, FRG1BP, FRMD6,
FRMD6-AS1, FTX, FZD8, GDPD3, GHR, GOLGA8B, GOLT1A, GPER1, GPR160, GRAMD2B, GRB14, GRHL3, GSAP, GUCY1B2, H2AC17, H2AC18, H2AC6, H2AC8, H2BC21, H2BC4, H2BC8, H3C10, H3C6, HCAR3, HEBP1,
HILPDA, ID1, ID2, ID2B, ID3, IFI27, IFI44, IFI44L, IFI6, IFIH1, IFIT1, IFIT3, IL1R1, IQCH-AS1, IRF9, ITGB6, ITPR1-DT, JUNB, JUP, KAT2B, KCNJ3, KDM5B, KIF13B, KIF28P, KLHL24,
L1CAM, LHFPL2, LIMA1, LNX1, LOC100130360, LOC100131564, LOC100134822, LOC100286909, LOC100505614, LOC100506979, LOC100507025, LOC101926996, LOC101927359, LOC154761, LOC283278, LOC389765, LOC648556, LOC653602, MALAT1, MATN2, MB, MID2, MIR4435-2HG, MIR9-2HG, MKNK2,
MME, MMP16, MX1, MXD4, MYO1B, N4BP3, NBEA, NDP, NEAT1, NPHP3, NRBP2, NTN4, NUAK1, NVL, OAS1, ORAI3, OTULINL, PAQR5, PAQR6, PARP12, PCAT6, PELI2, PIK3R3, PLCB4, PLEKHM3,
PLGLA, PLGLB1, PLGLB2, PMP22, PNRC1, PPL, PRR5-ARHGAP8, PRSS8, PSCA, PSD3, QPRT, RAB26, RAB27B, RASA4, RBL2, RETREG1, RFX5, RIGI, RILPL2, RND3, RNF43, RPRM, RSRP1, RUNDC3B, S100A14,
S100A16, SALL4, SELENBP1, SELENOP, SEMA4C, SGCG, SHFL, SLC12A5, SLIT2, SNHG8, SOX9, SRPX, ST3GAL5, ST8SIA4, STON1, SYNJ2BP, SYT17, SYTL2, TAP1, TBC1D3H, TCF7L1, TENT2, TFPI, THBS3, TIMP3,
TM7SF2, TMC4, TMEM150A, TMEM170B, TNFRSF11B, TNFSF10, TRERF1, TRIM73, TSPAN31, TXNIP, UBE2QL1, UGT1A10, VMP1, VPS37A, WNT2B, YBEY, YPEL2, YPEL3, YPEL5, ZG16B, ZMAT1, ZNF467, ZNF641, ZNF750, ZNF804A,
ZNF862

Down-regulated or lower (349):
CBX5, FOXC1, MCM2, IL20, MYBL1, TMSB15A, SYTL5, CENPE, SLC26A2, TUBG1, FIGNL1, CXCL12, LOC100507307, RECQL4, RRM2, TMEM158, ZWILCH, CA2, MCM4, CALCR, TFF1, CELSR2, FCMR, GPR19, ASPM,
PMAIP1, HASPIN, H19, LOC81691, DEPDC1, NOS1AP, CDC45, BMP5, SKA3, CENPL, AURKA, FHL1, NPY5R, ZNF850, GINS1, IGSF1, MAD2L1, DEPDC1B, DDIAS, NDC1, TFPI2, BUB1B, CDH26, SPAG5, RERG,
BLM, LOC100506847, POLE2, SLC68A1, XRCC3, RFC4, PLK1, SGK1, POLE, TUBB, FRK, KIF4A, DHFR, SMIM13, FAM111B, UBE2T, AUNIP, KIF11, ORC1, KCNK5, CENPI, KIF15, TUBB3, LOXL1, RACGAP1,
LIG1, IGFBP4, SDC2, GEM, CDCA3, CKLF, SKP2, PTGES, RNASEH2A, CHEK2, RAB31, HAUS8, CENPN, EZH2, RAMP3, KNSTRN, SFXN2, KLK11, CAP2, TICRR, SHCBP1, DONSON, UBE2C, BRIP1, POLQ,
CTPS1, DSN1, OIP5, C1orf226, TRAIP, PHF19, TMA16, PKIB, RET, FKBP4, SMC2, DOK7, FOXM1, PRAG1, PIMREG, WDHD1, TMEM164, UGDH, SLC39A8, COL21A1, CDCA7, EGR3, HAUS1, TMEM64, PRC1,
TRIP13, CCNA2, PDZK1, VXN, PCLAF, PLK4, TUBB4B, KCNK6, SPC25, MCM3, IL17RB, NCAPG, MELK, PRSS23, CDKN3, SLC36A4, PTTG1, ESPL1, UHRF1, CENPF, TSPAN5, MCM10, LMNB1, LINC01016, CDC25C,
LOC100128361, DBF4, NEIL3, CDT1, SMTNL2, ORC6, SGK3, CENPA, PRTFDC1, RFC5, CENPH, FIRRM, HJURP, STIL, TACC3, GTSE1, CKAP2L, H2AX, KIF20A, RBP7, MGP, TUBB6, DNA2, TEX30, PBK,
LOC729296, TMPO-AS1, RAPGEFL1, HAUS7, HYLS1, CENPW, ZNF367, CKS1B, CCN5, PCNA, PHLDA1, MSMB, MASTL, CDC25A, RAD51AP1, FEN1, TIPE1, RBBP8, BRCA1, AURKB, CCNE2, ERFE, PRIM1, CDK1, CPAP,
MYBL2, RFC2, C1QTNF6, TPX2, PSRC1, CHAC2, ELOVL2, TAF5, CDCA8, CDCA4, FANCI, RUMY4, KIF22, CHRNA5, MNS1, BRCA2, RFWD3, KIF2C, MCM5, GINS3, TYMS, AREG, TIAM1, CENPM, JAK2,
MTFR2, LOC100506966, CDCA2, ARHGAP11A, PGLYRP2, COL6A3, CTNNAL1, H4C3, RFC3, NDC80, C4orf46, RRM1, HSPA2, AGR2, PCP4, KNL1, ATAD2, SLC29A1, SGO1, CDC7, CDKN2C, TREX2, DTL, UBE2S, CIP2A,
CCDC74B, ACOT7, BCL2L12, SKA1, HMMR, NCAPG2, CENPQ, AGR3, TPD52L1, SYNPO2, RIBC2, BRI3BP, NCAPH, PGR, GMNN, TK1, TTK, SLC7A5, RAD54B, TMPRSS3, CCNYL1, FABP5, SPC24, ERCC6L, RPL39L,
VRK1, TOP2A, CAV1, SUV39H1, GAS2L3, CDC20, WDR76, KNTC1, C9orf40, RHNO1, LOC100288693, BIRC5, EPR1, MKI67, SPDL1, RAI14, LOC100506935, RBM24, KIF23, GINS4, CTSD, TROAP, NEURL1B, BORA, E2F8,
GLA, MND1, ASF1B, HELLS, SPIN4, SACK1D, SLC2A14, TUBB2A, FHL2, NUF2, SGO2, CDC6, CXCL14, CDCA5, FBXO5, ARHGEF39, GREB1, CENPK, ANLN, NPY1R, C5orf34, WFS1, NRGN, FKBP5, INAVA,
RAD54L, SERPINA3, MCM7, MIR924HG, NEK2, ARHGAP36, NEMP1, EXO1, CENPU, CYP24A1, KIF14, NCAPD2, DHRS2, LMNB2, CEP55, KIF18B, GGH, NUSAP1, POLD1, CCNB1, DLGAP5, CCNF, KIF18A, TCF19

Gene set: ethanol GSE46924 mcf7:11
Study: GSE46924
